MGS285 C2c12 myoblast overexpression miR22 v control GSE26764
Homo sapiens, Enrichr library SysMyo Muscle Gene Sets

Study: GSE26764
Set type: genes differentially expressed in disease samples or models against controls
Resource: http://sys-myo.rhcloud.com/

Up-regulated or higher (299):
0610011F06RIK 1700007K13RIK 1810011O10RIK 4833403I15RIK 4833427G06RIK 9030617O03RIK 9330159F19RIK ACOT11 ACSS2 ACSS3 ACY3 ADAM23 ADSS1 AFF4 ALDH3A1 AMPD3 ANGPT2 ANKRD2 AR ARHGDIB ARHGEF3 ARPP21 ARXES2 ASAH2 ASPA
ASPN ATOSA B230217C12RIK BC025446 BC067074 BICD1 BIVM BTG2 C1QTNF3 CACNG7 CALML4 CAMK1G CAMK2B CAPN3 CAPN6 CASQ1 CAVIN4 CBR3 CBR4 CCDC122 CCL9 CD34 CD36 CD38 CD53
CHCHD10 CHIC1 CHRND CHST1 CKM CLCNKA CLIP4 CMBL COL10A1 COL8A1 COPRS COX8BP CP CPM CPT1C CRABP2 CREG1 CSDC2 CSF2RB CSN3 CTSO CXADR CXCL13 CXCR6 CYB561
DAPP1 DCN DCUN1D3 DDIT3 DDIT4L DECR2 DEFB47 DHRS11 DIPK1B DLG4 DLL1 DNAJC24 DPEP1 DUSP13B DUSP6 EDA2R EFNA3 ELL2 ENPP5 EPHA1 EPHB6 EPHX1 EREG ERO1A ETL4
F11R F8 FAM171B FBXL20 FKTN FMOD FOXRED2 FUCA2 GALK2 GAS6 GBE1 GDF15 GGTA1 GLCCI1 GLP1R GM13212 GM1976 GM2373 GM5168 GM7325 GPER1 GPNMB GRAMD1B GSTK1 GZME
HES6 HGF HJV HSPA1A HSPB7 HTR1B HTR2B HYAL1 HYKK IDUA IFI47 IFIT1 IGFBP3 IGLON5 IL2RG INPP4B ITGA4 KCNJ2 KIF1A KLHL30 KLHL41 KLRG2 LCE1H LDB3 LDHB
LMOD3 LRRC7 LTC4S LY6F LY6G MACC1 MAMSTR MAP3K7CL MAPKAPK3 MARCHF9 MASP1 MB MCPT8 MEIS3 MEOX2 MFSD6 MIR218-1 MIR27B MIRA MMP16 MOGAT2 MOSMO MROH1 MXRA8 MYH3
MYL6B MYLK2 MYLK4 MYOZ2 MYPN N4BP2 NCEH1 NDRG4 NEB NEU1 NHERF2 NIPSNAP1 NOX4 NPTX1 NR4A2 NXF7 OCIAD2 OGDHL OMD OSMR OSTM1 P2RX4 P2RX7 PALMD PAPPA
PARM1 PCTP PEX11A PGAM2 PGAP6 PHYHD1 PI15 PLAT PLEKHB1 PNMA8B PPARGC1A PPP1R27 PRG4 PRKAA2 PRR9 PRXL2A PSEN2 PSG28 PSRC1 PTP4A1 PTPN22 PTPRVP R3HDML RAB39B RAB3A
RAB3IL1 RASSF4 RGS16 RNY1 RPP25 RRAGB RRAGD SACK1B SCAMP5 SCARNA13 SCN1B SCN4A SCN7A SDR39U1 SELP SEMA3D SEMA4D SERPINB8 SERPINE2 SESN2 SFRP4 SGCG SGSH SIGLECG SLC16A4
SLC19A2 SLC1A3 SLC25A36 SLC31A2 SLC35A5 SLC36A1 SMYD1 SPIN4 SPINT1 SPON2 SPRED3 SRGAP3 STC2 STING1 STRA6 STXBP2 STYXL2 SVEP1 SYNPO2L TAMALIN TAS2R143 TCN2 TGM5 TLCD4 TM6SF1
TMEM170B TMEM171 TMEM176B TMEM184A TMEM38A TMEM53 TNNC2 TNNT3 TOB1 TRAM2 TRIM55 TRIM72 TSPAN13 TTN UGDH VMN2R96 XIRP1 YIPF2 ZFP52 ZFP667 ZFP758 ZFP943 ZFP947 ZMAT3
